Experiment: BATF KO MOUSE GSE54215 CREEDSID GENE 1523 DOWN
Species: Mus musculus (genes given as human orthologs)
Database: ChEA3 benchmark signatures
Content: genes that go down after a single transcription factor is knocked out, knocked down or overexpressed (GEO study)

Genes (258):
BTG1 H4C3 NCF1 AKR1A1 PCBP2 CCR7 SATB1 ACTR3 IL2RG ANP32B SLC2A3 ARHGDIB RPS24 S100A6 TSPAN13 ALDOA ITGB2 PDE3B CSDE1 PGAM1 VDAC1 LPXN SEPTIN7 RPS15A STAG2
S100A11 PINK1 SF3B1 RPL18A RPL22L1 STAT4 ADCY7 GIMAP6 RAP1B TSC22D3 ARHGAP11A IMPA2 GMFG PTP4A2 GNG10 TSPOAP1 SRSF5 IL7R HDAC7 NDRG1 C1QTNF12 EIF4A2 PIGQ FGFR1OP2 CDKN2D
CYB5A PSAP RPS29 PGK1 EZH2 RPL3 FTH1 CCNL1 LANCL1 ITM2A GLRX EEF2 PTPN22 PKM TNFRSF4 HNRNPH2 UBE2C CLK1 ABRACL COX5A PAICS GDI2 SMC4 CTLA4 FBXL5
YWHAZ CENPA RPL27 STK17B GIMAP1 RGS10 H2BC13 ADGRE5 MSH6 MPPE1 LBR PRELID1 RAP1A NME2 GAS5 RPS20 FYB1 CALM2 H3C2 CXCR6 CANX ERO1A FXYD5 RPS27A SDF4
RCN3 TXNIP CST7 EIF4E3 PABPC1 ARF6 SPINT2 GRK2 RPS9 GNPTAB CCNI KPNA2 CTCF ZFP36L1 MATR3 NPM1 BIRC5 NACA EMB TBX21 ARL6IP1 PNRC1 GM2A TCEAL9 PAIP2
DAZAP2 TG HNRNPC CYTIP CORO2A MGST2 PPP1CA HADH ATF1 HNRNPA1 RPL32 ITM2C ICOS GAPDH GLUD1 RPL10A MCTP2 TPI1 ID3 PIK3IP1 TCF7 CCNG2 EPSTI1 SAT1 SEMA4F
HSPA8 MAD2L1 SERPINE2 SRGN RPL10 GNA13 CD81 BNIP3L KLRK1 RPL17 CD53 GPR68 TBC1D10C CD8A PYHIN1 PRKCH OSBPL8 CHURC1 H3-3A GSN SSR3 TPM4 GPLD1 WDR26 CD8B
SELENOP BSG P2RY10 HPCAL1 RPL35 NAP1L1 SNX5 NPC2 BASP1 PLEKHA2 CBX4 KLRD1 BATF CD3G EIF3F RPL8 RPL9 TECR H2AZ2 GYG1 CTSW RPLP0 LSP1 RPL4 SH3KBP1
CCNG1 UGDH VBP1 RPS7 TMSB4X PPP2R1A SASH3 FAM107B RHOA OSTF1 RAD21 DAP ANXA5 EIF4B HNRNPA3 DDIT4 SRP72 CD7 CAPNS1 GLTP GFI1 DGKA IKZF2 DDX5 MATK
SP3 RSRP1 PTPN6 RPL35A KDM3A PTMA DAPL1 RAB10 HNRNPH1 PLP2 WIPF1 CCNL2 EIF1 B2M EIF3E CAPZA1 SERINC3 PTTG1 HNRNPH3 STMN1 EEF1G PYGL RPL28 UBE2D3 CD28
PPTC7 SELENBP1 RPS2 GABARAP TRA RNF125 RPL7 CDC42
